Organism: Homo sapiens
Source: Enrichr library LINCS L1000 Chem Pert Consensus Sigs
Set type: genes differentially expressed after treatment with a drug or compound
Resource: https://maayanlab.cloud/sigcom-lincs/#/Download

Up-regulated or higher (247):
ADAMTS1 ADAMTSL3 ADD3 ADGRL2 ADH1B ADIPOQ AKAP12 ALCAM ALDH3A1 ALDH3A2 ALDH3B2 ANXA3 AOX1 AQP3 ARL3 ARL6IP5 ASAP2 ATF1 ATP6V1B1 AUTS2 BCHE BEX1 BMI1 BTG3 C2CD2
C7 CAST CCL19 CCL5 CCN5 CCNB1IP1 CD200 CD74 CD81 CD9 CDC25B CDCA4 CELSR1 CFD CHEK1 CLCA2 CLEC11A CLEC3B CLGN CNIH3 COL14A1 COL15A1 COL7A1 COMMD10 CRABP2
CRIP2 CRISP3 CRNN CSTA CTNNA1 CTSC CXCL12 CYCS CYP4B1 CYP4F3 DCBLD2 DDX3Y DEFB1 DGLUCY DPT DSP EFEMP1 EGFL6 EHF EIF1AY EIF4B ELANE ENDOU EPN2 ERAP2
ETS2 EYA2 F13A1 FABP4 FADS2 FAM171A1 FBN1 FGF13 FHL1 FIS1 FLRT2 FRMD4A G0S2 G3BP1 GABRE GNAS GNG11 GPR20 GPX1 GPX3 GREM1 GZMK HDGFL3 HIGD2A HLA-DPA1
HSD11B1 HSD17B4 ID1 ID3 IDI1 IFI16 IGFBP2 IRS1 ISL1 ITSN1 JCHAIN KANK2 KDM5D KIT KLF2 KRT13 KRT15 KRT5 KRT6A KRT6B KRT7 LAPTM4B LDOC1 LRIG1 LTBP2
LXN LY6H LYZ MAL MAOA MBD2 MDK MECOM MEIS1 MFAP4 MGP MS4A3 MTHFD1 MUC16 MYLIP NMU NOTCH3 NR0B1 NRGN NRIP1 NRN1 NRP1 NSDHL NTM NUSAP1
OGN OLFM4 PARP2 PCDH9 PCGF2 PDE2A PDGFRL PDZD2 PDZRN3 PIK3R1 PIP4K2B PITX1 PLA2G15 PLAT PLCB4 PLIN1 POLR2K POU2AF1 PPFIBP1 PRKAR2B PSCA PSMB3 PTGFR RCHY1 RCN2
RECK REEP5 RHCG RNF167 RPIA RPS4Y1 RTN1 S100A2 S100A8 S100A9 SCEL SCG5 SCML1 SCNN1A SCYL3 SDC1 SERPINB2 SERPINB3 SERPINB4 SETBP1 SFRP1 SLC12A1 SLC19A2 SLC24A3 SLC25A11
SLC6A15 SLIT2 SLIT3 SLPI SLURP1 SMAD6 SNAI2 SOCS2 SOX11 SRD5A1 SRGN SRPX SST STC1 STX1A SYNE1 TACSTD2 TAF9B TCEA2 TCF21 TFPI2 THAP11 TM9SF2 TMEM230 TMEM255A
TMEM45A TMPRSS11E TNIP1 TNS2 TOP1 TPPP3 TRPC1 TSEN2 UTRN VAMP7 VIM VLDLR WASF1 WFDC2 WNT5A WT1 WWC3 XPO7 ZMYND11 ZNF133 ZNF467 ZSCAN31

Down-regulated or lower (246):
ACD, ACTC1, ADA, ADCY2, ADM, ADO, AGR2, AGT, AIM2, AIMP2, AKR1C3, ALB, AMIGO2, ANPEP, AOC1, APOH, AREG, ARL4A, ARPP19, ASNS, ASS1, ATF3, AZGP1, BCL2A1, BCL2L13,
BCL3, BSG, C1GALT1, C5, CAMK2N1, CCNG2, CCR5, CCRL2, CDK4, CEACAM1, CGA, CHAC1, CHI3L1, CHI3L2, CHN2, CKS2, CLCA1, CLU, COL5A2, CRYAB, CTDSP2, CTSL, CTSZ, CXCL14, CYB5R2,
CYP1B1, CYP27B1, DAPK1, DDAH1, DDIT3, DHRS9, DKK1, DNAJC12, DUSP2, ECPAS, EEF1AKMT3, EFNA1, EGLN3, EGR2, EGR3, EIF1AX, EIF3B, EIF5B, FAHD2A, FBP1, FGA, FGB, FGG, FLNB, FNBP1,
FPR1, FST, FZD5, GAL, GCC2, GDF15, GFAP, GINS2, GLA, GLB1L2, GLDC, GLS, GNG4, GOLM1, GPC1, GPRC5B, HAL, HEPH, HMG20B, HSD17B2, HSPA2, ICA1, ICAM1, IER5, IGF2BP3,
IL17RB, IL32, IMPA2, INHBB, INPP5F, IRF7, ISG15, ITGA5, ITIH2, JAM3, KCNE4, KCNMB1, KCTD5, KLF10, KLK6, KRT20, LHFPL2, LPCAT1, MAFF, MAOB, MCOLN1, MED13L, MET, METTL1, MFAP2,
MICAL2, MIOS, MKNK1, MMP19, MMP3, MRPS16, MRPS30, MT1E, MT1F, MT1G, MT1HL1, MYBPC1, NANS, NAPA, NAT1, NCOR2, NDP, NDRG1, NEDD9, NEFH, NES, NFATC3, NQO2, NRIP3, NTS,
OASL, P2RX4, P3H2, PCSK6, PDE8A, PELI1, PFDN4, PIP4K2C, PLCD1, PLCXD1, PLEKHB1, PLIN2, PLK1, PLP1, PMP2, PNO1, POLE3, POSTN, PRPF4, PRUNE2, PSAT1, PTP4A2, PTPN2, PTTG1IP, PUDP,
RBBP8, RCAN1, RELN, RHOB, RHOBTB3, RHOF, RNF128, RPA3, RTN2, SCGB1D2, SCGB2A2, SCGN, SCRG1, SDC4, SEC16A, SERPINA3, SERPINF1, SLC11A1, SLC12A7, SLC16A1, SLC16A6, SLC1A1, SLC26A3, SLC27A2, SLC35D1,
SLC38A1, SLC3A2, SLC7A5, SLCO4A1, SNX10, SOWAHC, SPINK1, SPINK2, SPON2, ST18, STAT6, STEAP3, STK26, SYNJ2, SYT1, TAGLN, TCF7, TDO2, TDRD7, TES, TESC, TF, TGIF1, TIMP1, TKTL1,
TLR4, TM4SF4, TMEM158, TMEM176A, TNFAIP6, TREM1, TRIB3, TSPAN31, TTC39A, TUBB2A, TUBB2B, TUBB4B, TXNDC9, UPP1, UTP11, VASP, VIL1, VNN1, ZEB1, ZNF12, ZNF586

Gene list: SA-1919248
